CPC017 ASC 24H-cycloheximide-10.0
Homo sapiens, Enrichr library LINCS L1000 Chem Pert

Set type: genes differentially expressed after treatment with a drug or compound
Resource: https://clue.io/

Up-regulated or higher (184):
DEGS1, HTR3A, BTC, WASHC3, AKT1, TCEA2, IL16, GPATCH3, TIMP2, COL2A1, TAF1A, ATRX, AICDA, BAG4, CAV1, CFLAR, CD4, CES3, BAD, SYPL1, ODR4, BAZ2A, EI24, H2BC4, FRAT2,
FUBP1, C2CD2, PAK1, URI1, GP2, TCP1, LOX, CDKN2D, CCDC59, ARHGAP28, OPTN, SERPINA6, STAT5B, FAM234B, TIMM9, DDO, CD58, FRAT1, OXCT1, GSTM1, FAM149B1, GRIA4, F7, GRK3, SZRD1,
ARID4B, BOP1, HTR3B, MED27, DDX28, AK2, CALCB, NPC1, ACTL7A, RASL12, CX3CR1, GBP1, BEND5, ARFRP1, ICAM3, CDK10, APOE, PSIP1, C6orf62, HNRNPH2, GPR63, KLF9, CEP104, CENPN, ADRA1A,
NPR2, BTN3A1, ITCH, KRT84, ECEL1, NFX1, CYLD, BUB1, FBLN1, CALCA, COA1, FGF6, NR1H2, TWF2, PTPRF, C1orf116, ARIH2, DPP6, ELAC2, UBE2A, ASPH, CEP57, WASF3, OTOF, PRCP,
FCER2, RASSF8, MYL9, CNNM1, BTN2A2, DR1, ESS2, NUDT21, EGFR, KLRK1, AGFG2, UBQLN2, ARHGAP6, DYRK2, NALF2, APOA1, CA12, AOAH, HCG4B, EED, CRHR2, PNKP, THEMIS2, EIF2B3, CHN1,
DCN, AHCYL2, DUSP3, ABHD2, ITGB5, KCNS3, RAD50, NYX, VPS72, BRAP, CREB1, INKA2, GSTA1, ELF5, PAN2, CD84, GAPDH, EDA, CSTF2T, DOCK4, OGFRL1, MYO1F, LSM14A, BMP15, ADAMTS7,
DHX40, LPGAT1, PTK2B, PWP1, LLPH, CCND2, ASXL2, FGFR2, GTF2E2, LSR, CDV3, CD47, ERAP1, ARFIP2, L1CAM, C11orf71, DYSF, ODAD2, ASB1, FXYD3, FAM174C, FBXO9, ACTB, P4HA2, SMIM8,
CACNA1I, MFF, PNP, GYS1, SKIC2, CENPF, PMS2P1, CYP3A43, BCL7C

Down-regulated or lower (155):
ABCD3 ACSF2 ADH5 AGK AHR AK2 ALDH8A1 AMN AP3S2 ARHGEF16 ASAP3 ASRGL1 ATP7A ATP8A1 BATF BHLHE40 BNIP1 C19orf53 CALM1 CANT1 CAP2 CASQ2 CBFA2T2 CBLL1 CCL5
CD40 CD52 CENPC CEP72 CFP CIZ1 CLDN18 CLTA CORT CRADD CRY2 CSNK2A1 CTSD CYP1A1 CYP2E1 CYP2W1 DCC DIAPH1 DICER1 DIO3 DLGAP1 DLGAP4 DNMT3L DSC2 DSG2
DTX2 ECHDC2 EFCAB14 EGOT EHMT1 EIF3M EML3 EP400 EPM2A EPS15L1 EZR FBXO11 FIS1 FOXO4 FZD9 GABRP GHR GINS3 GIT2 GJB3 GMNN GNG13 GRIN2D GRM1 GRN
HACD3 HDLBP HFE HNRNPD HNRNPF HS3ST3A1 HSPA1L HSPH1 IDH2 IDUA IFNGR1 IL17RB IL22RA1 INO80B IRS1 ITGB6 ITGBL1 JMJD7 JUN KCNH6 KCNQ2 KIAA0894 LILRB3 LIMK2 LYRM1
MACF1 MMP1 NAV2 NAXD NKAPD1 NOTCH1 NR4A3 NUP133 OSBPL7 PAK4 PATJ PMS2P3 PMVK POLR1HASP PRAMEF11 PRKAG2 PTPN21 RAD23A RADX RAP2A RBM15B RFC2 RPL18 RRP8 SMYD3
SNCA ST8SIA3 STIMATE TANK TCAF1 TCL6 TIPARP TLR5 TOP2A TRIM2 TRPV6 USP22 ZNF586 ZNF783 ZNF787 ZNF79 ZNF839 ZNF84 ZNF93 ZNHIT1 ZNHIT2 ZNHIT3 ZNHIT6 ZP2 ZPBP
ZRSR2 ZSCAN12 ZSCAN16 ZYX ZZEF1
